Set: Engineering Directs Vascularization Multilineage GSE159491 2
Species: Homo sapiens
Database: Enrichr library RNAseq Automatic GEO Signatures Human
Study: GSE159491
Set type: genes differentially expressed between conditions of a GEO RNA-seq study

Up-regulated or higher (250):
ORM1, PYCARD, ARHGEF10L, HLA-A, C2, SEMA3E, PLD3, CAT, NTS, ENO3, TMEM130, NCAPD2, UGT2B4, PC, CLGN, PROX1, TRPV4, CER1, ABLIM3, DIPK2A, UPK1B, E2F7, TTYH3, ASS1, TNFAIP2,
KRT17, LAMA3, TMEM176A, TYMP, LGALS1, PGAM2, ANGPTL3, PLXNB2, ATF5, NAALADL2, CP, LRIG3, ASPM, ASGR1, GDF15, S100P, TMEM169, CDK5RAP2, CERCAM, C14orf132, MISP, PTAFR, IGF2, ALDH8A1, TIMP1,
WDR91, DNAJC22, CXCL8, GNAI1, ESPN, PGF, SDCBP2, ADAM12, MID1IP1, FST, TGFB1, KIF20A, HOOK2, ADGRE5, CCL20, CPN1, ADGRG1, AKR1C3, SH3TC1, IGFBP3, CES1, ABCG1, PLEKHA2, LRG1, RAP1GAP,
ERBB3, FABP1, LAMB2, PALM, TMEM176B, CCDC9B, ASMTL, LRP5, SH3BP1, SPON2, RSAD2, PLXNB1, MYCT1, KANK2, ECSCR, ADAMTS6, CA3, POU2AF1, EPS8L3, CFH, FGFR3, CA2, SHFL, SERPING1, PAQR8,
VEPH1, GC, A1CF, B3GNT3, ETV1, DAB2IP, MAP2, TESC, RAPGEF5, MTTP, IFI30, SDC2, OASL, ITGB4, PKHD1, GK, LGALS3BP, EDNRB, SMIM24, PLEKHA4, NEBL, PPL, CXCL1, HIP1R, IFITM2,
GABRE, PTPRS, CX3CL1, JAG1, ADAP1, HHEX, ARID3A, ENPP1, CD68, TCIRG1, HGD, TACSTD2, TRANK1, SLC43A3, MMP19, CLIP2, APOL6, PELI2, RNF213, PDZK1, TRIB3, KRT23, INHBE, TMEM45B, C5,
GTPBP2, COMT, IFIH1, ID1, SH2B3, ENPP2, PSIP1, SDC3, EGFL7, ALB, PROC, SLC7A5, PKD2, CENPF, INCENP, C3, HABP2, GPRIN3, ZNF618, GAREM1, CTSD, ADGRL4, ITIH2, IFI44L, TNNC1,
CELSR1, FURIN, GDPD3, CRIP1, PLOD2, CYP2C18, BST2, DCDC2, GMNN, TMEM132A, TM4SF4, CBX4, CBX6, CD82, SLC16A12, FBXO5, TBC1D8, EHF, MAN1A1, JUNB, SAMD9, MFAP2, POF1B, SERPINA5, H1-10,
ALDH4A1, L1TD1, LOXL4, AKR1C1, CMYA5, ZBTB7A, GBP2, TUBA4A, CYFIP2, HSD17B2, SEPTIN5, HYAL1, CTSS, KCTD17, MYH14, ASGR2, IRF2BPL, GJB1, CAVIN1, GBP1, ENTPD5, PDIA4, UBALD2, STAT1, HIP1,
SLPI, SLC43A1, PLA2G12B, SCPEP1, MYO18A, PFKFB3, SOX6, SYT11, COL6A2, ORM2, RHOB, EPS8L2, NAPRT, CASP4, EFHD2, NHERF2, CYP2J2, SPP1, GCOM1, GADD45B, HS6ST2, H1-0, CLDN1, CPHL1P, ITGB5

Down-regulated or lower (250):
ABCG2 ABRACL ACTA1 ACTA2 ACTB ACTC1 ACTG2 ADM AK4 AKAP19 AL078584.1 ALDH1B1 ANKRD1 ANXA1 ANXA3 ANXA6 AP1S2 ARHGAP10 ATP2C1 ATP6V1D AZIN1 BAG2 BEND7 BNIP5 C19orf33
C1GALT1 CAPN2 CCND2 CD55 CDC42EP2 CDC42EP3 CDH17 CDH3 CDKN2B CFTR CLIC4 CLMP CLTA CMBL CNN1 CNN3 COL12A1 COTL1 CPPED1 CPVL CRABP2 CRIPTO CSRP2 CST1 CSTB
CTNNAL1 CTPS1 CUBN CXCL16 DCBLD1 DCP2 DDAH1 DEGS1 DNAJC15 DNMT3B DPYSL3 DSTN EDIL3 EDN1 EGLN3 ELOVL7 EMP3 ENC1 ENDOD1 ERI1 ERVMER34-1 ERVV-1 ERVV-2 EXPH5 EXT1
F2RL1 F3 FAM177A1 FLRT3 FRMD6 FRZB FSTL1 FUT8 GARIN1B GASK1B GCNT2 GCNT4 GJA1 GLIPR1 GLIPR2 GNG12 GPRC5A GPX4 GSTA2 GSTO1 GSTP1 GULP1 HACD1 HBEGF HIGD1A
HMOX1 HSPB8 IFNGR1 IL1A IL32 ITGA2 JPT1 KCNJ16 KEL KITLG KRAS KRT7 LAMA1 LCP1 LDAF1 LDHB LIFR LIPG LPAR1 LRP2 LRRC1 LRRN1 MAMDC2 MAN2A1 MATN3
MCC MFAP5 MFGE8 MGST2 MLLT11 MMP24 MOSPD1 MPP1 MPZL1 MYL4 MYL6 MYL7 MYL9 MYOF MYOZ2 NABP1 NEU1 NFE2L3 NKAIN4 NOSTRIN NPC2 NPPB NR6A1 OCIAD2 OGFRL1
OLR1 OSMR OTOGL P2RY1 PARD6B PARM1 PARVA PCDH7 PDLIM1 PEA15 PFKP PGM1 PGM2 PKP2 PLAAT3 PLK2 PPA1 PROCR PROM1 PRR13 PRR15 PRRG1 PRSS23 PSTPIP2 PTGR1
PTGS2 PWWP3B QPCT RAB5IF RAB6B REXO2 RHOBTB3 RHOC RIPOR2 RNF128 ROR1 RRAGD S100A10 S100A11 S100A6 SBSPON SC5D SCN9A SELENOP SERPINB6 SETD7 SH3BP5 SH3GLB1 SH3RF2 SHISA5
SLC15A2 SLC16A1 SLC16A4 SLC1A1 SLC1A3 SLC20A1 SLC2A1 SLC2A3 SLC35F2 SLC38A5 SLC7A7 SLCO2A1 SOCS2 SPARC SPHKAP SPRING1 ST6GALNAC1 ST6GALNAC2 STAM STK17B STX3 STXBP6 SUCO SYTL2 SYTL5
TAGLN TGFB2 TMEM144 TMEM98 TNFAIP8 TPK1 TPM1 TPM2 TRIM16 TRIM16L TRIML2 TSPAN13 TSPAN14 TSPAN5 TUFT1 TXNRD1 UBE2J1 UNC13C USP53 VLDLR WASF3 YTHDF1 ZNF462 ZNF90 ZYX
